# cinchonidine-7190

Organism: Homo sapiens
Source: Harmonizome dataset CMAP Signatures of Differentially Expressed Genes for Small Molecules
Set type: small molecule perturbation
Association: gene-small molecule associations by differential expression of gene following small molecule perturbation
Measurement: gene expression by microarray

Increased expression (98):
- ALDH4A1 (aldehyde dehydrogenase 4 family member A1)
- ARAP2 (ArfGAP with RhoGAP domain, ankyrin repeat and PH domain 2)
- ARHGDIB (Rho GDP dissociation inhibitor beta)
- ARNT (aryl hydrocarbon receptor nuclear translocator)
- ATP6V0A2 (ATPase H+ transporting V0 subunit a2)
- B4GALT1 (beta-1,4-galactosyltransferase 1)
- CABYR (calcium binding tyrosine phosphorylation regulated)
- CASP3 (caspase 3)
- CC2D1A (coiled-coil and C2 domain containing 1A)
- CD24 (CD24 molecule)
- CDC25C (cell division cycle 25C)
- CFLAR (CASP8 and FADD like apoptosis regulator)
- CLCN6 (Cl-/H+ antiporter 6)
- DDX52 (DExD-box helicase 52)
- DLL3 (delta like canonical Notch ligand 3)
- DNAJB12 (DnaJ heat shock protein family (Hsp40) member B12)
- ELK4 (ETS transcription factor ELK4)
- ELSPBP1 (epididymal sperm binding protein 1)
- ENTREP1 (endosomal transmembrane epsin interactor 1)
- EXOC7 (exocyst complex component 7)
- EXTL3 (exostosin like glycosyltransferase 3)
- FAS (Fas cell surface death receptor)
- FEZ1 (fasciculation and elongation protein zeta 1)
- GLYR1 (glyoxylate reductase 1 homolog)
- GPATCH2L (G-patch domain containing 2 like)
- GRB10 (growth factor receptor bound protein 10)
- GRM4 (glutamate metabotropic receptor 4)
- HIPK3 (homeodomain interacting protein kinase 3)
- HLA-DQB1 (major histocompatibility complex, class II, DQ beta 1)
- HMGCS1 (3-hydroxy-3-methylglutaryl-CoA synthase 1)
- HMOX1 (heme oxygenase 1)
- HRK (harakiri, BCL2 interacting protein)
- IL20RA (interleukin 20 receptor subunit alpha)
- IL6ST (interleukin 6 cytokine family signal transducer)
- INO80B (INO80 complex subunit B)
- KDM5B (lysine demethylase 5B)
- KRT17 (keratin 17)
- LPCAT4 (lysophosphatidylcholine acyltransferase 4)
- MAPK8IP3 (mitogen-activated protein kinase 8 interacting protein 3)
- MBNL2 (muscleblind like splicing regulator 2)
- MET (MET proto-oncogene, receptor tyrosine kinase)
- MFAP3L (microfibril associated protein 3 like)
- MFN2 (mitofusin 2)
- NAB2 (NGFI-A binding protein 2)
- NCOA2 (nuclear receptor coactivator 2)
- OR7E47P (olfactory receptor family 7 subfamily E member 47 pseudogene)
- OSGIN1 (oxidative stress induced growth inhibitor 1)
- PCDHA6 (protocadherin alpha 6)
- PDE3B (phosphodiesterase 3B)
- PODXL2 (podocalyxin like 2)
- PPIL2 (peptidylprolyl isomerase like 2)
- PPP4R3A (protein phosphatase 4 regulatory subunit 3A)
- PRPH (peripherin)
- PRR4 (proline rich 4)
- PRRG2 (proline rich and Gla domain 2)
- QKI (QKI, KH domain containing RNA binding)
- RAB11FIP5 (RAB11 family interacting protein 5)
- RAB6A (RAB6A, member RAS oncogene family)
- RAD51 (RAD51 recombinase)
- RAD51B (RAD51 paralog B)
- RAMP2 (receptor activity modifying protein 2)
- RARG (retinoic acid receptor gamma)
- RECQL5 (RecQ like helicase 5)
- RNASEH2B (ribonuclease H2 subunit B)
- RNGTT (RNA guanylyltransferase and 5'-phosphatase)
- RP2 (RP2 activator of ARL3 GTPase)
- RUNDC3A (RUN domain containing 3A)
- SCAPER (S-phase cyclin A associated protein in the ER)
- SEMA3F (semaphorin 3F)
- SEMA4A (semaphorin 4A)
- SEMA4D (semaphorin 4D)
- SGCB (sarcoglycan beta)
- SKIL (SKI like proto-oncogene)
- SLC22A4 (solute carrier family 22 member 4)
- SLC25A37 (solute carrier family 25 member 37)
- SLC39A9 (solute carrier family 39 member 9)
- SLC47A1 (solute carrier family 47 member 1)
- SLC6A14 (solute carrier family 6 member 14)
- SLC6A6 (solute carrier family 6 member 6)
- SLC9A1 (solute carrier family 9 member A1)
- SNUPN (snurportin 1)
- SP100 (SP100 nuclear body protein)
- SPTLC2 (serine palmitoyltransferase long chain base subunit 2)
- STAC (SH3 and cysteine rich domain)
- TAF1 (TATA-box binding protein associated factor 1)
- TAGLN3 (transgelin 3)
- TBL1Y (transducin beta like 1 Y-linked)
- TESC (tescalcin)
- THRA (thyroid hormone receptor alpha)
- TMPRSS2 (transmembrane serine protease 2)
- TRIM10 (tripartite motif containing 10)
- TRIM23 (tripartite motif containing 23)
- UTRN (utrophin)
- WWP2 (WW domain containing E3 ubiquitin protein ligase 2)
- YY2 (YY2 transcription factor)
- ZKSCAN3 (zinc finger with KRAB and SCAN domains 3)
- ZNF287 (zinc finger protein 287)
- ZNF500 (zinc finger protein 500)

Decreased expression (99):
ABTB2, ZNHIT2, GRWD1, BMERB1, LHPP, PAQR6, FHOD1, TANC2, L2HGDH, SUZ12P1, RAB8B, CCZ1B, ACIN1, TSPAN1, GALK1, ALAS1, POR, TRABD, RPAP2, CASKIN2, DRC8, KRT13, UBXN6, PLAC8, ASPHD1,
ZDHHC24, ELP3, VGF, DYNC2I1, ZBTB48, UGGT2, MAFB, DNAAF2, SH2B3, DSPP, RPL13P5, ANKZF1, ZFHX3, DAPP1, DEAF1, TNRC6B, CISH, RPS6KA1, RNF31, PPP6R3, SKIC2, LRFN4, SOX12, ANKRD36, SLC35C1,
TFRC, IMPACT, YEATS4, BCL9, FCHO1, SLC38A12, SLC25A23, UAP1L1, DSN1, DPH2, ARL15, EEIG1, CHKB, AEN, DGKZ, ARHGEF26, SKA1, IPO8, LRP3, PARP16, TRAPPC14, TRIM52, FAAP100, CORO2A, ALG12,
MMACHC, MINDY3, ENTREP3, PANX1, HPS6, CILK1, AHDC1, PPP1R3C, ARID3A, SOX3, LAMB3, TRAIP, TMC5, SCAMP4, LGALS3BP, PLCXD1, CNGB3, XYLT2, ZNF32, MAP3K11, IL4R, TBX19, RECQL4, SALL2
